# A549 Infected Zika Virus GSE146423 1

Organism: Homo sapiens
Source: Enrichr library RNAseq Automatic GEO Signatures Human
Set type: genes differentially expressed between conditions of a GEO RNA-seq study

Up-regulated or higher (250):
AC007899.3, AC067945.3, ADAR, ANK3, ANKFY1, ANO5, APOBEC3F, APOL1, APOL2, APOL3, APOL6, ATP10A, AZI2, B2M, B4GALT1, BATF2, BCO1, BLZF1, BMPR2, BST2, BTC, C1R, C1S, C3, C4orf33,
C6orf62, CACNG6, CAMK4, CARINH, CASP1, CASP7, CD274, CD38, CEACAM1, CEACAM5, CEACAM7, CFB, CFH, CHMP5, CHRNB2, CMPK2, CMTR1, CNP, CRTC3, CRYAB, CTB-50E14.5, CTC-295J13.3, CTSL, CYP51A1, DDX60,
DDX60L, DGLUCY, DSP, DTX3L, EFNA1, EGR1, EIF2AK2, ERAP2, EXT1, FAP, FGL1, FHIP2A, FMR1, GBP1, GBP2, GBP3, GFOD1, GLRX, GNB4, GPR68, GTF2H2B, HDX, HELZ2, HERC5, HERC6,
HES4, HLA-B, HLA-C, HLA-E, HLA-F, HMGB1P3, HMGCS1, HSH2D, ID2, ID4, IDI1, IFI16, IFI27, IFI35, IFI44, IFI44L, IFI6, IFIH1, IFIT1, IFIT2, IFIT3, IFIT5, IFITM1, IFITM2, IFITM3,
IFNB1, IFNL1, IFNL2, INSIG1, IRF1, IRF2, IRF7, IRF9, ISG15, ISG20, ITM2B, ITPR1, KIAA0319, KIAA1217, KRT6A, LAMP3, LAP3, LBH, LGALS3BP, LGALS9, LIPA, LMO2, LNPEP, MAP2, MASTL,
MLKL, MOV10, MSMO1, MTRNR2L12, MTRNR2L6, MUC13, MX1, MX2, MYD88, NAMPT, NAPA, NCOA7, NFKBIZ, NKD1, NLRC5, NMI, NR4A2, NT5C2, NT5C3A, NT5E, OAS1, OAS2, OAS3, OASL, OGFR,
OPTN, PARP10, PARP12, PARP14, PARP4, PARP8, PARP9, PCGF5, PCK2, PHF11, PI4K2B, PLA1A, PLSCR1, PLSCR2, PML, PNPT1, PPM1K, PRKD2, PRR15, PSMB8, PSMB9, PSME1, PSME2, RASGRP3, RBCK1,
RBM43, REC8, RIGI, RIMKLB, RNF19A, RNF213, RNF31, RP11-322D14.1, RP11-443P15.2, RP11-468E2.4, RSAD2, S100P, SAMD9, SAMD9L, SAMHD1, SCARB2, SCD, SEC16B, SHFL, SHISA5, SIDT1, SLC16A4, SLC2A3, SLFN5, SMTNL1,
SNAP25, SOD2, SP100, SP110, SP140, SP140L, SPATS2L, SPG11, SPP1, STARD4, STAT1, STAT2, STX17, SYNE2, TAP1, TAP2, TDRD7, TENT5A, TGM2, THEMIS2, TLDC2, TLR3, TMEM229B, TMEM50A, TMEM62,
TNFSF10, TRANK1, TRIM14, TRIM21, TRIM22, TRIM25, TRIM34, TRIM38, TRIM5, TRIM56, TRIM69, TTC39B, TULP2, TYMP, UBA7, UBE2L6, USP18, USP33, WASHC4, XAF1, ZBTB20, ZC3HAV1, ZCCHC2, ZNF107, ZNFX1

Down-regulated or lower (250):
RUVBL2, HIP1, STK32B, RUVBL1, NOL6, ETS1, MRTO4, RPL3, FBN2, RPS2, IPO4, PIDD1, EME2, ATXN7L2, NEFL, KCNF1, MIR1915HG, PPP1R14A, UBASH3B, GPRC5B, INSYN2B, NFATC2, CEP55, ARHGAP5, FSCN1,
ARMC6, TNFRSF12A, PCED1A, AHNAK, INCENP, PPP1R9B, DYNC2I2, PELP1, EIF5, IER5, RCC1, VCL, SNRNP200, NT5DC2, LAMC2, ANKRD33B, FKBP4, ACTB, CPNE7, UBE2M, COTL1, PLEC, TCHH, PEA15, FHL1,
DBN1, S100A6, PKD1P6, CAVIN1, SYNE1, LRRC14, SCRIB, GFPT2, HMGA1, TMEM250, FAT1, RNF167, NAV2, PFAS, SART1, MARCHF4, KIAA1549L, SOCS2, TNFRSF10D, RBM14, CAPN2, ELAC2, EREG, FKBP10, RFLNB,
RAB13, THAP4, CST1, GPATCH4, ARB2A, FOXP4, AXL, CDCP1, KBTBD4, SMAD3, IFFO2, ZMAT3, ODC1, EMP3, RNF40, GRIN2B, SH3BGRL3, TRNP1, NFKB2, SSRP1, PRKCA, RAB4B-EGLN2, SQSTM1, FLNA, EFHD2,
RP11-1109M24.14, HSP90AA1, EIF3C, ZACN, H2AC21, CPA4, H4C3, CAPN15, LOXL2, CDCA5, DNMT1, ALOXE3, EIF3D, PBDC1, ARHGEF1, VGF, NIN, TOP2A, SBSN, DRAP1, PKMYT1, THBS1, DDX27, ELFN2, CCDC86,
TRIML2, KCNN4, FXR2, ARL4C, MPP1, S100A4, HCFC1R1, CENPF, FLNB, AHNAK2, SLC39A14, CAD, EPOP, TMOD1, PPP4C, ZNF469, PHLDA3, CHTF18, PTPRF, PRSS53, BRPF3, PRKDC, MEGF6, TRAF1, IRAK1,
EFNB2, ATF5, KBTBD11-OT1, DMPK, UBE2S, EIF3A, DCLK1, NOLC1, CBX6, FAM168B, ZBTB47, GPX1, EPHB4, ZFP91-CNTF, H2AC12, RCC1L, RPUSD1, MAP7D1, NOP56, POLD1, KCNMA1, SPHK1, RNF103-CHMP3, ARL14, H2AC4,
SMOX, BOP1, SPOCK1, VIM, MAP1B, UBE4B, MYBBP1A, SMIM3, AGPAT5, ATF4, U2AF2, NAA10, FRMD6, THOP1, SPOUT1, MICAL2, UHRF1, AC138969.4, MELTF, BICD2, SPNS2, DDA1, TRMT61A, ZFR, HSP90AB1,
RPL6, HDGF, SUSD2, CHTF8, MYH9, PALM2AKAP2, GFRA1, PPIAL4E, VSIR, IRF2BP1, EHD1, ITGA3, INPP5E, KRT80, RRP12, DUS1L, RP11-949J7.8, H4C5, CHAF1A, GEMIN5, SURF6, FOSL1, RRP7A, KIF18B, SLIT3,
DVL1, ASB1, EGFR, ABLIM3, DKC1, ACSS3, EHD2, RPS6KB2, KIF1C, CFL1, SNAPC1, WNT7B, CREB3, UPP1, RPS15, PPP1R14B, SRRT, COL7A1, ARC, NACC1, RECQL4, EBNA1BP2, CERK, TONSL, IKBIP

Study: GSE146423
